Gene set: CPC016 A549 6H-hydrastinine hydrochloride-10.0
Species: Homo sapiens
Database: Enrichr library LINCS L1000 Chem Pert
Set type: genes differentially expressed after treatment with a drug or compound
Resource: https://clue.io/

Up-regulated or higher (122):
DYNC1LI2 HEY1 MSX1 RBCK1 SOS2 DPF2 KAT7 TRAK2 NUDT18 ZNF473 SPICE1 B4GALT4 ZNF646 LRPAP1 DICER1 CCKBR MEAK7 KERA PRY GABBR2 HSPA13 GABPB1 AHCYL2 CCDC30 MARS1
ING1 PNOC NRXN2 KCNK5 KHDRBS3 DTL IDH3A MELK IGFBP1 TAPBPL ITGB5 PMP22 RB1 PDE4DIP NR0B1 KCNJ12 PGAM1 ITGA4 BRD3OS PMS2P5 FOXM1 CNDP2 PPFIBP2 PRPF18 KNG1
RELB NAV2 MAU2 TM6SF1 CDC14A ADCY2 LPCAT4 IFI44L ZNF329 CEP104 DYSF TJAP1 NPBWR2 PLXNB2 PRKG1 AKAP13 ZNF33B ALOX5AP HACL2 CENPN HOXD3 OSM CXCR4 KIF22 DEFB1
CEBPZ PPP2R5D NPAS2 TFCP2 GGCX HUNK HTT FSD1 EXOSC4 SEC63 FBXO7 KCNK7 JAG2 EI24 IL16 TPI1 KRT31 INPP5B HSP90B1 AAK1 TANC2 ALDH3B1 CD44 TALDO1 BCL7C
RENBP PRDM2 HIF1A KBTBD11 MYCBP2 PPIA ITGB6 CNOT8 CNOT3 INF2 IFT122 CCND2 SLC11A2 EPS8 JMJD7 CCNH PYGL PRPF40A NPRL3 TM4SF1 P2RY14 NR0B2

Down-regulated or lower (65):
- ABCC3 (ATP binding cassette subfamily C member 3)
- ABCF3 (ATP binding cassette subfamily F member 3)
- ADM (adrenomedullin)
- AK2 (adenylate kinase 2)
- ALMS1 (ALMS1 centrosome and basal body associated protein)
- AMZ2 (archaelysin family metallopeptidase 2)
- AP1M2 (adaptor related protein complex 1 subunit mu 2)
- APOC4 (apolipoprotein C4)
- APOOL (apolipoprotein O like)
- ARMC1 (armadillo repeat containing 1)
- ASGR2 (asialoglycoprotein receptor 2)
- ASPH (aspartate beta-hydroxylase)
- ATG3 (autophagy related 3)
- ATRX (ATRX chromatin remodeler)
- BCAT1 (branched chain amino acid transaminase 1)
- BMP2K (BMP2 inducible kinase)
- BNC2 (basonuclin zinc finger protein 2)
- BRCA2 (BRCA2 DNA repair associated)
- CALR (calreticulin)
- CASP10 (caspase 10)
- CASP2 (caspase 2)
- CCDC33 (coiled-coil domain containing 33)
- CD24 (CD24 molecule)
- CDK10 (cyclin dependent kinase 10)
- CDK5R1 (cyclin dependent kinase 5 regulatory subunit 1)
- CLCNKB (chloride voltage-gated channel Kb)
- CLN5 (CLN5 lysosomal BMP synthase)
- CLTB (clathrin light chain B)
- COL8A1 (collagen type VIII alpha 1 chain)
- CSTF1 (cleavage stimulation factor subunit 1)
- DIAPH2-AS1 (DIAPH2 antisense RNA 1)
- DNAH17 (dynein axonemal heavy chain 17)
- DNAJC4 (DnaJ heat shock protein family (Hsp40) member C4)
- DSCR4 (Down syndrome critical region 4)
- ECEL1 (endothelin converting enzyme like 1)
- EPHA7 (EPH receptor A7)
- ESRRA (estrogen related receptor alpha)
- FMO2 (flavin containing dimethylaniline monoxygenase 2)
- FPGS (folylpolyglutamate synthase)
- FRZB (frizzled related protein)
- GOLGA1 (golgin A1)
- GRTP1 (growth hormone regulated TBC protein 1)
- HCG4B (HLA complex group 4B)
- HDGFL3 (HDGF like 3)
- HDLBP (high density lipoprotein binding protein)
- HHEX (hematopoietically expressed homeobox)
- HLA-DMA (major histocompatibility complex, class II, DM alpha)
- HNF4A (hepatocyte nuclear factor 4 alpha)
- HSD17B12 (hydroxysteroid 17-beta dehydrogenase 12)
- KCND3 (potassium voltage-gated channel subfamily D member 3)
- METTL4 (methyltransferase 4, N6-adenosine)
- NOL7 (nucleolar protein 7)
- NUDT7 (nudix hydrolase 7)
- PRB1 (proline rich protein BstNI subfamily 1)
- RAB27A (RAB27A, member RAS oncogene family)
- RAD54L2 (RAD54 like 2)
- ST3GAL5 (ST3 beta-galactoside alpha-2,3-sialyltransferase 5)
- TMED10 (transmembrane p24 trafficking protein 10)
- TNFRSF4 (TNF receptor superfamily member 4)
- TOR1A (torsin family 1 member A)
- ZNHIT2 (zinc finger HIT-type containing 2)
- ZSCAN12 (zinc finger and SCAN domain containing 12)
- ZSCAN16 (zinc finger and SCAN domain containing 16)
- ZYX (zyxin)
- ZZEF1 (zinc finger ZZ-type and EF-hand domain containing 1)
